Set: autism spectrum disorder DOID-0060041 human GSE62632 sample 1037
Species: Homo sapiens
Database: Enrichr library Disease Perturbations from GEO
Study: GSE62632
Set type: genes differentially expressed in disease samples or models against controls
Resource: http://www.ncbi.nlm.nih.gov/geo/

Up-regulated or higher (128):
HEY2, SNORD116-18, EGR1, ARRDC4, ZKSCAN3, KRTAP4-11, ZNF561, SDR39U1, LOC100129572, DKKL1, ETHE1, FUCA1, SLC18A2, MZF1, APOBEC3B, PSEN2, SDHAF4, FAM153CP, SNORA21, TSPAN31, R3HDM4, SNORA24, SNORA5B, ZNF733P, SNORD116-22,
ACSS2, SNORA73A, ACBD7, WFDC1, CSPG4P5, SLC35A1, TRAPPC6A, GSTM1, LOC731157, SMIM19, GUSBP1, CYB5R2, ZNF558, ACOT1, CHCHD2, H2AC4, PHC1, RNU5D-1, MGARP, HTR1D, GALNT12, GCAT, FABP7, KRT81, SERTAD3,
HTR7, TSEN34, ACSL1, LOC442132, RARRES2, SNORD116-27, METTL23, CRIPTO3, UROS, ACTN3, FGFBP3, ANKRD9, CNOT3, ARHGAP45, SNORD3D, KRTAP10-9, STK26, SNORA15, STYXL1, NMRK1, GABRA5, GGTLC2, RWDD2B, TRIM4, SPDYE5,
LY6G6C, BBS2, H4C12, TRPC4, RPLP1, H2BC21, RASL11B, TAP2, LOC728323, FMO4, RPL23AP7, DUSP1, SCARNA6, NDUFA3, CYBRD1, SNORD116-24, ZIM2, HAPLN3, VEPH1, CRYZ, SLC15A3, ACP6, CGB5, C3, CCHCR1,
PIN4, KCNS3, CES1, LOC100134822, SNORA22, SNORD116-13, NTPCR, DLK1, GCNT2, MFGE8, IFITM3, IQCB1, TXNIP, ANO9, RIPOR2, KRTAP4-12, SHISA2, NUDT7, PHYH, LOC100289656, GRAP, NLGN4Y, CUZD1, KIR2DS5, PDCD2L,
RPL39L, TTC9, TAMM41

Down-regulated or lower (471):
IRAK4, EMC2, RIF1, GUSBP4, CD151, SNORD113-4, SMC2, GALNT3, SNX16, LRCH2, DNAJC2, ELK3, LRRC49, NPIPB3, EOMES, OXR1, TMTC3, ZNF311, FLJ36840, LYAR, SLC22A3, AHCTF1, NRK, MIR154, ARSL,
ALMS1, ZNF518A, ZNF90, ZGRF1, QNG1, SNHG17, RIOX2, PDS5B, BMP2, ZNF560, NAA16, G2E3, ZNF350, SNORD114-2, VPS13A, HTR1A, LSAMP, SIPA1L2, SYT14, IFT80, CCDC80, CALB1, LTN1, CCDC91, DNAJC13,
ALKBH8, BIRC6, TUBD1, HECTD1, SDR42E1, LOC100288160, HAPLN1, UPF3B, NNAT, KMT2E, MIR520B, KLKB1, LOC100126582, CALD1, CCNT2, CEP83, ZNF260, ZNF148, CHORDC1, DST, WNT8B, FNDC3B, ZNHIT6, ZNF257, DDX46,
SMARCAD1, PPIG, CER1, PUS7L, CCP110, FNDC3A, MNS1, CCDC138, CEP128, MYOCD, STIL, GNA14, CNPY1, PCDHA6, HMMR, NIPBL, PCDHA7, ZNF468, PCDHGB4, SHPRH, FPGT-TNNI3K, CDH11, MYSM1, N4BP2, SMC3,
NBEA, SYNRG, C21orf91, FAM133B, FGD4, KNL1, SKIL, LRRC40, KRR1, CHML, ROCK2, CKAP2, LDAH, CEP350, NLRP2, SNORD14C, CNKSR2, TSPYL5, SSB, CWC22, CXCR4, QSER1, ZC3H13, THSD7A, TRIM23,
PLCH1, LOC100996333, USP16, PLCB4, MALAT1, H2BC17, FAR1, CFAP95, H19, U2SURP, ARHGAP42, UPF2, LHFPL6, EDIL3, ATP13A3, SPART, CPSF2, DNTTIP2, IFT57, PIK3CA, DLEU2, ZNF286A, ZNF845, CCDC169, HYCC2,
ADGRL3, ANKRD36C, B4GALT6, DSEL, CLK1, NT5C3A, RBM25, MAP2K4, ACTC1, UPK3BL1, UTP20, PWAR6, SNX2, ZDHHC21, MOSPD2, KIR2DL1, PRPF40A, ZNF711, PCDHA8, ZNF780B, ENC1, ZNF605, ERBIN, SEC62, MPHOSPH10,
NEK7, ENPP2, NEFM, RAPGEF6, TAF1A, FRMD6, CIRSR, GUSBP5, LRRC37A3, NAA15, PCDHB2, PIWIL2, STAG2, DHX29, TMX3, LUC7L3, SPCS2, UNC5C, CCAR1, ZNF626, SREK1IP1, ZNF682, LRRC37A4P, FAM111B, PCDH18,
PPP2R3A, MIER3, BAZ2B, ECHDC1, ANKRD50, ATF2, ZNF681, TNFAIP6, GDF3, ANKRD1, TMF1, ARID2, PDS5A, ZRANB2, PLK2, SLIT2, NRIP1, AGAP4, GDA, SLFN12, LOC646358, HSPH1, MFSD8, NBN, LNPK,
ZNF761, PMS2P6, TAS2R3, PIK3C2A, MANEA, GCC2, CEBPZ, SOHLH2, SMC5, FAM24B, DKK4, FRYL, NUF2, ETV6, GRPR, ZNF432, QPCT, ZNF420, THOC2, UTRN, OR2B6, NECAB1, MIR2110, TNC, LUM,
ZNF254, PCDHB5, TNRC6A, ZIC1, SLC7A2, ZNF404, ZFP57, CAPN6, BLTP1, OTUD6B, ZNF613, JMJD1C, TRMT13, P3H2, ZNF487, TET1, PCDHA11, CEP170, TTK, SERPINB9, SRFBP1, SNORD114-26, RSRC2, CAT, ACTA1,
PHF3, TRIM61, RFX7, MCM8, ANXA1, AKAP11, C18orf54, SERPINE1, ZNF229, HIVEP1, CTSF, LRRC61, ERV3-1, HSP90AA6P, H2BC12, PPWD1, HSPA2, SLTM, FN1, RBM47, PRP4K, ZNF208, SENP6, ELMO1, LRIG3,
DCUN1D4, SNORD13P1, ZDBF2, C5orf63, RBPJ, LOC388022, ZNF292, KIF21A, ZNF675, SETX, NFKBIZ, ZNF138, PDGFRA, PRTG, GLT1D1, GSTT2B, CWF19L2, LIN28B, NPAT, PLOD2, LINC01963, ZFX, PKN2, ZNF559, ZDHHC17,
SNORD114-3, KRTAP4-5, RNPC3, CENPK, TM4SF1, USP34, IL6ST, SHTN1, SNORD113-3, CDK6, ATP2B1, CST1, DTNA, ESF1, LILRA6, ZNF649, LARP7, SREK1, ZNF638, AP4E1, MIXL1, ITGAV, WASHC4, PCDHA10, ZNF680,
INO80D, FLT1, LGR5, CWC27, LUZP2, WLS, LRRC37A2, SCYL2, ROCK1, DKK1, COL3A1, DDIAS, SPOPL, SESTD1, CRYAB, SPP1, VIM, CRHBP, LEO1, ZNF860, TAF9B, DSC2, FLRT3, SPICE1, CD36,
PTPN13, ATAD2, KIF18A, L1TD1, KCNK2, ZNF850, KIF15, LARP4, PCDHA13, RESF1, SEMA3A, RTKN2, FER, ZMYM2, NAIP, ZNF880, NFE2L2, BCLAF1, SBNO1, ZNF594, KTN1, ERVH48-1, ZNF28, ZNF676, TFPI,
LRRC37BP1, PAN3, ATRX, STAG1, LEF1, COPS2, LOC653080, MEG3, CLTRN, SNORD6, GAL, RANBP2, PHIP, RNU2-1, RPAP3, TBL1XR1, CUL5, APLNR, ANP32E, CCDC112, HLA-DMA, LGI1, GREM1, USP47, UGGT2,
PCM1, ZNF280C, ARFGEF1, RSF1, ZNF567, ZNF615, ZNF480, MYRFL, CDH6, USP15, MSANTD2, WNT5A, PLEKHA3, BAG6, TRDMT1, RIOK2, PAX3, SCAF11, CIP2A, ATPSCKMT, ARID4A, BMPR2, NKTR, IFIT1, USP53,
ZNF502, ESCO2, CAVIN4, ZNF146, EPHA7, SMC6, OSBPL8, SKIC3, SLC1A3, LOC100130876, PPP4R3B, HMGN5, NSRP1, CA2, HAS2, PREX2, CHD1, VCAN, CEP152, ARHGAP28, LIFR
